Tromaril
Homo sapiens, Enrichr library LINCS L1000 Chem Pert Consensus Sigs

Set type: genes differentially expressed after treatment with a drug or compound
Resource: https://maayanlab.cloud/sigcom-lincs/#/Download

Up-regulated or higher (249):
ABHD2, ACAA1, ACD, ADAM12, ADAM28, ADGRE5, AHNAK, AIM2, ALCAM, ALDH7A1, ANO1, ANXA1, ANXA3, AP1S1, APOBEC3G, APOO, ARG1, ARL4C, ARNT2, ATF3, ATOX1, ATP1A1, AUTS2, AZU1, BAX,
BCL11A, BCL2A1, BHLHE41, BID, BTK, C1QTNF1, C1R, C1S, C4BPA, CA8, CBX3, CCL18, CCL21, CCNF, CD22, CDC42, CDC42SE1, CDH3, CEACAM6, CEMIP, CEP57, CFH, CHI3L1, CHI3L2, CHST11,
CIAPIN1, CLC, CLDN10, CLEC11A, CLNS1A, COBL, COL6A1, COLEC11, COX17, CP, CPT1A, CRIP1, CST7, CTSW, CXCL13, CYBA, CYCS, CYP2E1, DAXX, DEFB4A, DENND1B, DNASE1L3, DPH2, DPYSL3, DSC1,
EFHD1, EIF4G1, EIF5, EMID1, EMILIN1, ETS1, FBXO21, FIS1, FMOD, FNDC3B, FOS, FOSB, FUBP1, FXR1, FXYD3, FXYD6, GAD1, GALNT3, GALNT7, GAS1, GGCT, GNA15, GOLGA8A, GOT2, GPATCH8,
GPNMB, GPRASP1, GRAMD2B, GRIA2, GSDME, HAL, HEPH, HIRA, HMBOX1, HMGCS2, HOMER1, HSD11B1, HSD17B2, HSPA1A, IDO1, IGFBP5, IL11RA, IL1R1, IL2RG, INHBB, IRS1, ISLR, ITGAV, ITM2C, KLK6,
KRT18, KRT23, KRT7, LAMC2, LAMP5, LANCL1, LIMK2, LMNB1, LRP4, LUM, MAP2K5, MAP4K4, MARCKSL1, MCL1, MEIS1, MLPH, MREG, MRPL33, MSL1, MT1X, NCALD, NEDD9, NEFH, NELL2, NFIB,
NLRP2, NR4A1, NXT2, ORC1, PBX1, PCNA, PDE4B, PDE8B, PDIA3, PDZRN3, PEG3, PI3, PIP5K1A, PLXNB2, PON2, PON3, PRF1, PRKCQ, PRL, PRPS2, PSMB2, PXDN, RAB29, RAD23B, RBP1,
RFTN1, RGS1, RHOB, RNASE3, RND3, RPA3, RREB1, RRM1, SAMD4A, SAMM50, SATB1, SCGB2A1, SCGB2A2, SCYL3, SELENOP, SEMA3C, SEMA5A, SERPINA1, SERPINB1, SERPING1, SETBP1, SIK1, SLC1A1, SLC25A12, SLC25A46,
SLC26A2, SLC5A6, SLC6A14, SLPI, SMC1A, SMS, SMYD2, SNAP25, SOCS1, SORD, SOSTDC1, SOX9, SPINT2, STAR, STEAP1, STEAP3, SULT1C2, SYNE2, TAGLN2, TARBP1, TCTA, TFDP1, TFRC, TGM2, TM4SF4,
TNC, TNFAIP2, TNFAIP6, TNKS2, TNS3, TOB2, TRAF5, TRAPPC3, TREM1, TRPS1, TSC22D1, TXLNA, TYRP1, UST, WDR7, WEE1, WNT5A, XPNPEP1, ZBTB16, ZBTB20, ZIC1, ZNF12, ZNF423, ZNF532

Down-regulated or lower (247):
ABCB1, ACOX2, ACTB, ACTG2, ADH1B, ADIPOQ, ADIRF, ADORA2B, AHNAK2, AHSP, AK1, AKR1C1, ALAS2, ANP32A, APBB2, ARL6IP5, ASNS, ASPA, ASS1, BAG3, BCHE, BHMT2, BLCAP, BLNK, BLVRB,
BMP2, BSG, BUD23, C3, CA12, CA2, CAMK1, CASP1, CASP10, CAVIN2, CBS, CCDC92, CD34, CD36, CDC20, CDK19, CEMIP2, CHAC1, CILP, CKAP4, CLDN3, CNIH4, CNPY3, COLEC12, COMP,
COPE, CPE, CPM, CRABP2, CRYAB, CRYL1, CXCL14, CXCL2, CXCL3, CYP1B1, DDIT4, DDX60, DKK1, DMAC2L, DNAJC12, DNMT3B, DOCK6, DUSP7, ECM1, EFEMP1, EGFR, EMP1, EPB41L3, EPHA3, EPS8,
EPYC, ESM1, EXT1, F2R, FABP4, FABP5, FAM149A, FBN2, FHL1, FKBP1B, FMO2, FN1, FOXF1, FRY, FZD6, GASK1B, GATM, GIMAP4, GIMAP6, GIPC2, GNAI1, GNAS, GNG11, GOLT1B, GPER1,
GPRC5C, GPX3, GPX4, GSAP, GUK1, HACD1, HBD, HLA-B, HLA-C, HLA-F, HOXD1, HSPB1, ID1, ID3, IFI44L, IFITM3, IGF2BP3, IKZF1, IL13RA2, ISL1, ITGA6, ITGAE, JAG2, JAM3, KCNK1,
KDR, KLRB1, KRT15, KRT5, LAT2, LDOC1, LEFTY1, LGALS1, LOX, LPAR6, LPL, LRRC8D, LYZ, MAL, MAPK9, MCTP1, MEOX2, METRN, MLXIP, MMRN1, MPP1, MUC4, NDFIP1, NECTIN3, NETO2,
NOTCH1, NPDC1, NPR3, NPRL2, NRIP1, NRP1, NUPR1, NVL, NXN, OLFML2A, PCK2, PDGFD, PDGFRL, PEG10, PELI1, PFKL, PGF, PHLDA1, PIK3C2B, PIN1, PKIA, PLA2G2A, PLCB1, PLXNA2, POLG2,
POSTN, PPP1R3C, PPP3CA, PRDX2, PRSS1, PSMB8, PTGER2, PTGS1, PTX3, RASAL1, RBM3, RCBTB2, REG1A, REG1B, REG3A, RIT1, RNASE1, RNASET2, RPN2, RPS4Y1, RRS1, RTN1, S100A2, S100A6, SCAMP2,
SCAND1, SCD, SCG2, SEMA3G, SERPINB2, SERPINI1, SESN1, SFRP1, SH3BGRL3, SH3TC1, SLC16A1, SLC35G2, SLC38A2, SLC3A2, SLC4A1, SLC4A4, SLC7A11, SMAD7, SNCA, SPINK1, SPP1, SSBP2, SST, ST3GAL5, TBC1D9B,
TFPI2, TGFB1, THBS1, TJP2, TLR4, TM6SF1, TMEM47, TRAM1, TSPAN12, TSPYL5, TUFT1, TXNIP, UBE3B, UPP1, USP3, WASF1, XK, YBX3, ZFP36L1, ZHX2, ZNF586, ZNF91
